Organism: Homo sapiens
Source: Enrichr library LINCS L1000 Chem Pert
Set type: genes differentially expressed after treatment with a drug or compound
Resource: https://clue.io/

Up-regulated or higher (166):
AAGAB, ABHD2, ABR, ACAA2, ACAD8, ADAMTS7, ADH5, ADRA1A, AFF1, AKAP13, APOOL, ARFGAP1, ARHGAP33, ARHGAP35, ARID5B, ARMC6, ATOSB, ATP1A1, ATP5MJ, ATP6V0A1, ATXN10, ATXN2L, AURKA, BCLAF1, C11orf71,
C2CD2L, C2orf68, C2orf72, C9orf40, CACNA1I, CACTIN, CALU, CAPN9, CARMIL1, CBLL1, CCDC59, CCDC7, CCDC81, CCNA2, CCND2, CDC27, CDH6, CEP76, CHD8, CLCN4, CLDN7, CLEC10A, CNOT1, CNPPD1, CNPY2,
CNTFR, COPZ2, CPNE6, CTNNA1, DAPK1, DDX52, DGUOK, DHRS12, DLEC1, DMTN, DNPH1, DOCK9, DPT, DRD1, DTL, DYNC1LI2, EIF1AX, EMC7, EN1, ETF1, FAIM, FAM120A, FAM149B1, FBXL12, FEN1,
FN1, FZD3, GLP2R, GNAI3, GPATCH8, GTF2E2, HDGFL3, HEMK1, HEXB, HLF, HNF4A, HSPA1L, HSPH1, IDUA, IGHM, IL16, IL1R1, IL27RA, ITGA2B, ITGB3, ITM2B, KCNAB1, KCNK15, KCNMA1, KDM5B,
KIF18B, KIF5B, KLHL20, KLK3, KRT4, LAMB4, LAP3, LARP1, LINC03124, MAP2K7, MAPKBP1, MICOS10P1, MLN, MTMR8, MYCBP, NCAPD2, NOP14-AS1, NOS3, NPBWR2, NPHP4, NPRL3, NPTN, NPY, NR2F6, NR4A3,
NUDT7, ODAD2, OLFML2B, OPRM1, PGR, PHKB, PLCB3, PMM2, PMPCA, PNLIPRP2, PRCP, PSMG1, PTPRF, RAD50, RAP1GDS1, REEP4, REEP5, RETSAT, RIPOR1, RNH1, RREB1, SHTN1, SLC26A1, SMNDC1, SMYD3,
ST3GAL6, SUV39H1, TAF1A, TBC1D1, TIMM44, TM4SF1, TMT1A, TP53BP1, UBE2C, UBQLN2, UTP14A, XBP1, XPO6, YRDC, ZNF148, ZNF329

Down-regulated or lower (165):
ABCD2, ACRV1, ADAMTSL4, ADCK2, ADCY10, ADGRL4, AGPAT3, AGPAT4, ALDH3B2, AMACR, AMDHD2, AMFR, AMIGO2, ANGPTL2, ANKRD10, ANXA5, AOC4P, ARHGAP25, ASB1, ASPH, B3GALNT1, B3GAT3, B4GALT7, BBS9, BCL2,
BCL6, BHLHE40, BLMH, BNIP1, BTG3, C11orf24, C6orf120, CAB39, CALM1, CALU, CASKIN2, CASP3, CBR3, CCND3, CCT8, CD59, CD63, CD83, CDC42BPA, CDCP1, CDHR1, CDK13, CHI3L1, CIB2, CISD1,
CLPTM1, CMKLR1, COL6A1, COPS7A, COQ8A, CPD, CREBZF, CRIM1, CROCC, CSTF2T, CTRL, CTSD, CTSF, CYBB, CYP20A1, CYP27B1, CYP3A43, CYRIA, DAB1, DARS1, DCAF8, DDX41, DEPDC5, DEPP1, DHRS9,
DMAC2L, DNAI1, DNAJA3, DNAL4, DPP6, DR1, DSG2, DUS2, DUSP1, EDNRB, EGFR, EIF2B1, EIF2B2, EIF4A1, EPB41L1, ERAP1, EVL, FAM162A, FAR2, FAT1, FCER1G, FFAR3, FKBP4, FLAD1, FLNB,
FLOT1, FOXG1, FTCD, FUBP3, GALNT7, GDNF, GFER, GIMAP5, GJC2, GOSR2, GPATCH2, GPD2, H4C5, HEG1, HFE, HIF1AN, HIVEP2, HOXD10, HR, HROB, INPP1, ISOC1, ITGB3BP, JADE2, JMJD6,
KAT6A, KDM3A, KHDC4, KIF14, KLHL21, LIPA, LOC1720, LOC400084, LPGAT1, LSM14A, LYRM1, MAP2K5, NOSIP, NPRL2, NR1I2, NTRK2, OGFOD3, P4HTM, PAXBP1, PLEKHH3, PSEN2, PSIP1, PSMA7, RALA, RFX5,
RHOV, SESN1, SGCB, SKIC2, SMIM2, SPOCK3, SQOR, STAT5B, THPO, TMCO1, TSPAN3, USP6NL, XPO7, ZNF175, ZSCAN12

Gene set: CPC008 A375 6H-BRD-K77681376-10.0
